K562 PIRARUBICIN 1ΜM 24H
Homo sapiens, Enrichr library Sciplex Drug Perturbation Signatures 2025

Set type: genes differentially expressed after treatment with a drug or compound
Resource: https://jaspar.elixir.no/

Up-regulated or higher (500):
AATF, ABL1, ACTG1, ADAR, ADD3, ADGRL1, AFG2A, AGO1, AGO3, ALDH1A2, ANGPT1, ANK1, ANKS6, ANO10, ANP32B, ANXA2, ANXA7, AP2A2, APLP2, APOOL, APTX, ARFGEF2, ARHGAP12, ARHGAP6, ARHGEF12,
ARHGEF2, ARID3A, ARID4B, ASAP1, ASH2L, ASPM, ATAD2, ATF6, ATG7, ATP1A4, ATP5F1B, ATP6V0A1, ATP6V0A2, ATXN7L1, BAZ1A, BAZ1B, BBX, BCL2L13, BCR, BIRC5, BIRC6, BRCA1, BRD4, BSDC1, CA8,
CALN1, CALR, CANX, CAP1, CATSPER2, CATSPERB, CCAR1, CCDC18, CCDC57, CCDC85B, CCT5, CDC42BPA, CDH12, CDK12, CDK6, CDKAL1, CEBPZOS, CENPE, CENPF, CEP135, CEP350, CEPT1, CHCHD2, CHD4, CHD6,
CHID1, CHML, CKAP5, CLCC1, CLPTM1, CMBL, CMIP, CMSS1, CNKSR3, CNST, CNTNAP2, COLGALT2, COQ4, CORO2A, COX5B, CPED1, CR1L, CSPP1, CTSD, CYFIP1, CYSTM1, CYTH1, DCAF16, DCAF5, DCTN1,
DDX18, DDX56, DDX6, DENND1A, DENND5A, DHCR24, DHX37, DIAPH1, DIAPH3, DIP2B, DKC1, DMD, DNAH14, DNAJB14, DNAJC17, DNAJC6, DNPEP, DOCK9, DROSHA, DTL, DYNC1H1, DYNC2I2, ECE1, EEA1, EEF2,
EEIG2, EFCAB14, EHBP1, EIF2AK4, EIF3B, EIF3I, EIF4EBP2, EIPR1, ELOVL5, EPAS1, EPB41, EPRS1, EXOC4, EZR, FAM184A, FAM222B, FARS2, FBH1, FBXL13, FBXO11, FCHSD2, FERMT3, FGF13, FKBP5, FLNB,
FLOT2, FOXJ3, FOXO3, FOXRED1, FTL, FUCA2, GAB3, GALNT2, GATA1, GDA, GLE1, GLG1, GMDS, GNPDA1, GOLGB1, GOLIM4, GPATCH2L, GRB2, GRIN2D, GSE1, GSK3B, GSTK1, GTF2F2, H2BC15, HADHA,
HAUS2, HBG2, HBS1L, HECTD4, HERC1, HIP1, HLTF, HMBOX1, HMGA1, HMMR, HNRNPUL1, HS2ST1, HSDL2, HSP90AA1, HSP90B1, HSPA8, HSPD1, HSPG2, HYOU1, IGF2R, IGFBP4, IL23R, ILF2, ILRUN, IMMP2L,
INPP5B, INVS, IQGAP2, IRAK1, IST1, ITGA2B, ITGA5, ITGB3BP, ITSN2, JARID2, KCMF1, KDM2B, KDM4B, KDM4C, KDM6A, KHDC4, KHSRP, KIF1B, KIF2C, KIF4A, KIF5B, KNL1, KPNA4, KRIT1, LARP4B,
LDAH, LDHD, LGR4, LIMS1, LRBA, LRIF1, LRPPRC, LTBP1, LUZP1, LYPLA1, MACF1, MAN2A1, MAP1B, MAP3K4, MAP4K3, MAPK1, MAPK8, MARCHF8, MARK2, MARK4, MASTL, MBD4, MBNL1, MBOAT2, MBTD1,
MCM4, MED23, MEF2C, MICALL2, MLXIP, MMAB, MPG, MRI1, MTDH, MUSK, MYB, MYH10, MYO3B, MYO9B, NASP, NAV1, NBAS, NCOA1, NDE1, NDUFS6, NEDD4, NEK7, NETO2, NFIA, NFYC,
NIN, NLK, NOC2L, NR6A1, NSUN6, NUCB1, NUDC, NUDT3, NUDT4, NUMB, NUP153, NUP98, ODF2, ORC3, P2RX1, P4HA1, PABPC4, PACS1, PAFAH1B2, PARD3, PDCD2, PDCD6, PDLIM5, PDPR, PFN1,
PHF20, PHGDH, PKM, PKP4, PLCD1, PMM2, POLK, POM121, PPM1E, PPM1G, PPP1R12B, PPP2R5C, PRAME, PRIM2, PRKAR2A, PRKAR2B, PRKCB, PRKDC, PRKN, PRPF40A, PRRC2C, PSMA1, PSMD1, PSMD5, PSME3IP1,
PTH2R, PTMS, PTP4A2, PTPRA, PUM1, QPRT, RAB11FIP1, RAB31, RABGAP1L, RACK1, RAD18, RAD51B, RALGAPA2, RALGAPB, RAP1B, RAP1GDS1, RB1, RB1CC1, RBBP4, RBFOX2, RCOR1, RCSD1, RELN, REPS1, REV3L,
RFC3, RILPL1, RNASE3, RNF149, RNF170, RNF24, RNF38, RORA, RPL12, RPL14, RPL19, RPL23, RPL27A, RPL28, RPL3, RPL37, RPL5, RPLP0, RPLP1, RPS12, RPS14, RPS23, RPS25, RPS3, RPS5,
RPS6, RRBP1, RSF1, RSPH3, SAPCD2, SASH1, SCD, SELENOF, SELENOI, SENP6, SERPINB9, SET, SETX, SLC16A1, SLC25A25, SLC25A3, SLC25A33, SLC25A37, SLC35E1, SLC35F5, SLC3A2, SLCO2B1, SLMAP, SMAP2, SMARCC1,
SMARCC2, SMCHD1, SMG7, SNRNP200, SNX13, SPIDR, SPIRE1, SPTBN1, SRFBP1, SRPK1, SRSF7, SSBP3, SSR2, ST3GAL2, STIL, STK38, SUSD6, TAC4, TAF12, TAF3, TAF8, TAGLN2, TAOK3, TAPBP, TATDN1,
TBCA, TBL1X, TCERG1, TEC, TENM1, TET1, TEX10, TFR2, THOC2, TIMM17A, TK1, TM9SF3, TMEM161B, TMEM164, TMEM192, TMEM41A, TNPO3, TNRC6B, TOP2A, TOR1AIP2, TPM3, TPR, TPST2, TRAPPC9, TRIM14,
TRIT1, TRMT2A, TTC17, TTF1, TTI1, TUBA1C, TUBD1, TUFM, TUT4, TWSG1, TXNRD1, UBAP2, UBE2G1, UBE3C, UHMK1, UQCC1, URB1, USP15, USP24, USP32, VCL, VPS13B, VPS41, VPS72, VWDE,
WAPL, WASF2, WDHD1, WDR26, WDR73, WIPF3, WNT5B, WSB1, WWC2, XKR3, XPO5, XRN1, YDJC, ZBTB35, ZC3H15, ZC3H18, ZCCHC7, ZDHHC14, ZEB1, ZFPM2, ZMYM2, ZNF106, ZNF346, ZNF367, ZYG11A

Down-regulated or lower (499):
ADAM10, MARCHF7, TTC28, SLC25A17, ARID1A, AFDN, PRR16, AGFG1, CTPS1, UBE2K, TNRC6A, SLC44A5, ANK3, ZNF804A, ABHD12, EGLN3, RHOA, INTS6, SEC63, BNIP3L, GABPB1, SH2B3, STXBP5, TCF3, KPNB1,
USP53, NFE2L2, UBE2E1, HIPK3, SOAT1, DHX30, JMJD1C, SCARB1, TM7SF3, MGAT5, AXIN1, TAOK1, RICTOR, EXOC6, FNDC3B, TIAM2, SIPA1L3, UTRN, EIF4G3, ZCCHC8, DNAJC3, PUS7, USP47, PLCL1, ABHD5,
NIPSNAP1, EP300, SYAP1, CORO1B, CCDC91, NUP214, KDM2A, ZNF496, FYCO1, SLC25A42, SLC10A7, NPRL3, CTNNA1, KIAA1328, YES1, KDM5A, SUGCT, RUNX1, BRAF, AGO4, NUP107, UBL4A, RHAG, MIB1, WWOX,
KLHL5, PTPRC, MAP4, MAML2, GRID1, CAPN2, SPOP, RBBP5, EXOC6B, ARHGAP15, PUM2, POLH, ADAM9, ITPR2, SEC61A1, MARCHF6, KMT2E, MED13L, NAMPT, ZNF148, KNOP1, DYRK1A, ARL15, OPA3, ZC3HAV1,
PTGES3, DDIT4, CBFA2T2, KDM3B, SLC38A1, SMYD3, COG5, PRKCA, DYNC2I1, MFSD11, RHEB, SND1, MAN1A2, DSG2, SORBS1, TRIM28, PIBF1, DSCAM, NIPSNAP2, PCED1B, ENOSF1, MAST2, TAF1D, LRP12, FNIP2,
SF3A3, PIP5K1B, JAK2, PUM3, KMT2C, PIP5K1C, SEC16A, FAM168B, AGPAT3, KHDRBS1, RUSF1, PDXDC1, CDK17, UGGT2, LARP1, RNF115, DCP1A, AFF1, PROC, SPG11, R3HDM2, INO80, TELO2, RBBP8, ARHGAP21,
WDR70, RBM6, KIF13A, SLC39A11, PPP1R13L, MOB3A, SUPT3H, TBL1XR1, TLK1, BTBD7, BTN3A3, NALF1, FNBP1, SLC19A1, BCAT1, ZC3H3, MMS19, SLC2A3, PSPC1, WDR33, MEIS2, SUMF1, NR3C1, QRICH1, SCAMP3,
AP2B1, UBA2, ZNF280D, ZNF124, FAF2, TMCC1, TRPM7, SEPTIN9, KAT6B, HSF1, HOMER1, SORCS1, ACSS2, FAM20B, ASPH, PARD3B, NAA15, NR2F2, COMT, TXNL1, RNGTT, CSE1L, SRBD1, HDAC8, RHOBTB3,
FAM178B, MAPKAP1, ZC3H12C, SLC35F2, SLC25A21, XRCC5, SFSWAP, RPS8, EGFL7, GFPT1, COQ8A, DESI2, ADAMTS3, LEPROT, BICRAL, MGME1, BTBD1, RAB10, CBFA2T3, NPM1, NCKAP1, CNOT1, CLOCK, H4C3, SF3B3,
ANKRD12, HIF1A, PAN3, USP48, UBA6, TXK, FAM133B, EPHB6, NSMCE2, PMEPA1, AGL, ADGRB3, ZBTB20, SYMPK, TFDP1, GTF2I, BACH2, STAT5A, POLR1B, TNIK, BRIP1, ZNF787, HIPK2, P4HB, GRAP2,
TDRD3, DOCK8, ANKRD17, PPIL2, WAC, CAMKMT, MRTFA, MDN1, YARS1, FAF1, SAE1, RHOT1, KIAA0232, PDXK, KLHDC10, CMTM4, RBMX, RANBP10, RBM14-RBM4, AGAP1, LYRM4, TRIM27, KAT2B, RAB5A, WDFY3,
CCNY, DNAJC16, ECD, PTPN12, VRK2, MTFR1, DCAF6, ESYT2, BPTF, HBE1, SOS2, DCHS2, TNFRSF10B, RNF213, ANKRD11, H2BC11, DDX24, DNAH8, ADNP, EFTUD2, TM9SF4, UQCRH, TUBGCP4, H2AC6, NFAT5,
MINDY2, SSH2, FBXO46, TGOLN2, CTSL, GDI2, NSD2, LARP4, OTUD7B, CEP170, PDSS2, NT5C3A, ZNF652, ATG4C, TMEM165, MAP3K2, BMP2K, NME7, TUSC3, ZC3H7B, DLG1, MYO1D, H3C4, RCC2, ZNF75A,
SCN9A, SNRPD2, WDR48, PIAS1, SACK1A, SSBP2, UBE2D3, UBR2, GALNT5, RBL1, KIF20B, PRKAA1, ZNF804B, CTBP2, RPRD2, REEP3, TFPI, MRTFB, AGPAT4, GCLM, NGLY1, PRRC2A, INTS2, MPZL1, GLMN,
GNAQ, TCOF1, ITCH, CLASP2, NIBAN1, MARF1, UBR5, MYDGF, IGF1R, SEMA3A, MYO16, GAPDH, CREB3L2, SCYL2, KANSL3, MBNL2, RUFY2, SETD2, GNB1, ZNF121, ZNF638, HPCAL1, TUBA1B, SERBP1, VPS13A,
ACTR3C, BRWD1, PLCB1, HBG1, RHBDD2, AGAP3, KIF14, PANK3, RNF217, CABIN1, ZNF292, NF2, RFX3, BCOR, ANTXR2, NSUN4, GLB1, STAT5B, CCDC12, CACUL1, USP42, TBC1D5, GAB2, IKZF1, GLYR1,
CDK19, RPS2, PPM1D, MRPS31, KRT8, SCAF11, HNRNPC, SKAP2, LOC112694756, SOS1, MARCHF3, MYSM1, MGA, UBE2J2, ACSM3, SLC7A11, ZNF785, TULP4, SRSF11, FDPS, SPTAN1, NCOA3, SPRED1, FER, TIMP1,
GNPAT, NF1, DDX17, SZRD1, TBCE, CARS1, ZC3H7A, GNGT1, ARHGAP24, RPL18, CAPZB, RPP38, TPD52L1, RAB3GAP1, NIPBL, ZNF207, COMMD10, POU6F2, TMEM41B, TBCK, KRT19, SMAP1, MAGI3, SREBF2, MBOAT7,
DCAKD, ARHGAP11B, THSD4, ZEB2, PPFIA1, UBP1, RFX7, SCMH1, CNTN5, CUL4B, TNFAIP8, SNX24, SETD5, CDC14A, MLH1, MSI2, KYNU, PLEKHA5, PEX14, QTMAN, KIAA1958, NR2C2, XPR1, SEC31A, NRF1,
RAB27A, CD53, ATF7IP2, RPS15, RHOH, AFF4, KNTC1, UGDH, TSLIG1, ERICH1, SYK, ERC1, HMGCL, AHCYL2, PPM1H, DHX15, RPS6KA3, ACTN4, ABCB8, POM121C, TRPC4AP, RABGAP1, SAFB, HNRNPD
